Organism: Homo sapiens
Source: Enrichr library RummaGEO DrugPerturbations 2025
Set type: genes differentially expressed after treatment with a drug or compound
Resource: https://rummageo.com/

Up-regulated or higher (1245):
AASS ABAT ABCB11 ABCB6 ABCC3 ABCD3 ABHD6 ACADVL ACBD7 ACP6 ACSS1 ACSS3 ACVR2A ADAM32 ADAMTS3 ADAMTSL1 ADAMTSL3 ADCY1 ADCYAP1R1 ADD2 ADGRA1 ADGRB2 ADGRE5 ADGRG1 ADGRV1
ADISSP ADORA1 ADRA1B AGPAT3 AGPAT5 AHNAK2 AKAP6 AKAP8L AKIRIN2 ALDH3A2 ALDH4A1 ALDH6A1 ALK ALKBH2 AMBN ANGPT2 ANK1 ANK2 ANKFN1 ANKRD13B ANKRD35 ANPEP APOL1 APOL4 APOL6
AQP4 ARC ARGLU1 ARHGAP12 ARHGAP21 ARHGAP22 ARHGAP26 ARHGAP33 ARHGAP36 ARHGEF26 ARHGEF28 ARHGEF3 ARHGEF6 ARL4C ARL6IP1 ARNT2 ARRB2 ARRDC4 ARTN ARVCF ARX ASAP1 ASCL1 ASPNAT ASTN1
ATAD2 ATAD5 ATL1 ATN1 ATP10A ATP10B ATP1A2 ATP1B2 ATP2B4 ATXN10 AVPR1A B3GALNT1 B3GALT1 B4GALNT1 BATF3 BBS2 BCAN BCAS1 BCL2L1 BDH1 BICD1 BID BLACAT1 BMAL1 BRCA1
BRD3OS BST2 BTN3A1 BTN3A3 BUB1B C11orf87 C11orf96 C12orf76 C14orf132 C1orf21 C1orf226 C1orf94 C1QL1 C1R C2orf66 C2orf68 C2orf72 C6orf141 C6orf15 CA12 CACNA1A CACNA1E CACNB1 CACNB2 CACNG1
CACNG4 CACTIN CALCRL CAMK2D CAMK2N1 CAPN5 CAPRIN2 CARD16 CARD19 CARHSP1 CARMIL1 CASTOR2 CAV1 CBARP CBLN4 CBR3 CBX6 CCAR2 CCDC106 CCDC152 CCDC175 CCDC188 CCDC191 CCDC85B CCDC85C
CCDC88A CCDC88C CCDC9B CCL2 CCNA1 CCND1 CCNE2 CD34 CD44 CD70 CD74 CDC14C CDC25B CDC42EP3 CDC42EP4 CDC7 CDCA3 CDCA5 CDCA7 CDCA7L CDCP1 CDH24 CDH4 CDH5 CDK14
CDK20 CDK2AP1 CDK5R1 CDK5RAP2 CDK5RAP3 CDKN2AIP CDKN2C CDKN3 CDO1 CDON CDT1 CEBPZOS CELSR2 CEND1 CENPB CENPF CENPK CENPU CENPV CEP131 CEP55 CERS1 CHAF1A CHEK1 CHI3L1
CHPT1 CHST10 CHST2 CHST7 CHTF18 CHURC1 CIC CIITA CIRBP CKAP2L CKB CLASP1 CLCN6 CLIP2 CLIP3 CLU CNDP2 CNGA3 CNIH3 CNKSR2 CNKSR3 CNTN1 CNTNAP3B COBL COL17A1
COL21A1 COL27A1 COL4A6 COL6A1 CORIN CORO2B CPNE2 CPNE4 CPNE5 CPSF4 CPT1A CRACDL CRAT CRB1 CRB2 CRH CRHBP CRKL CROT CRY1 CSF1 CSMD2 CSPG5 CSTPP1 CTNNBIP1
CTNND2 CTSF CTXN1 CUL9 CXXC1 CYB561 CYBC1 CYBRD1 CYFIP1 DACH1 DAG1 DAPK2 DARS1 DBI DCAF16 DCDC2 DCLK1 DCLK2 DCX DCXR DDAH1 DDO DDR1 DDX11 DDX3Y
DEK DENND11 DENND6B DGCR2 DGCR8 DHCR24 DHX34 DIPK1C DIRAS3 DKK1 DLG1 DLG5 DLL1 DLX2 DLX6 DMRTA2 DMWD DNAAF3 DNAH7 DNALI1 DNM3 DNMT1 DOK5 DPF1 DPF3
DPY19L2 DPYSL2 DPYSL3 DPYSL5 DRAXIN DRD1 DSN1 DST DTNA DTX3 E2F1 E2F2 E2F7 E2F8 ECI2 ECT2 EDNRB EEF2K EFHD2 EFR3B EHBP1L1 EIF1AY ELAVL4 ELK4 ELOVL5
ELOVL6 EME1 EME2 EMID1 EML1 EML6 EMP1 EMP2 EMX1 EMX2 ENC1 ENHO ENTPD3 EOMES EPCIP EPHA4 ERAP2 ERBIN ERC2 ERI1 ERICH3 ESCO2 ESPL1 ETV5 EVA1C
EWSR1 EXOC3 EXOC6 EXTL3 EZR FABP7 FAIM2 FAM107A FAM111A FAM111B FAM120A FAM120C FAM131A FAM131B FAM168A FAM171B FAM181B FAM20C FAM24B FAM53B FAM81A FANCI FASN FBLN5 FBXL16
FBXL3 FBXO32 FEM1C FEN1 FERMT1 FEZ2 FEZF2 FGF1 FGF13 FGFBP3 FGFR1 FLG FMNL2 FMNL3 FNDC4 FOXD4L1 FOXL1 FOXM1 FOXN2 FOXRED2 FREM2 FRMD5 FRMPD3 FSD1L FUS
FUT9 FXYD6-FXYD2 FZD8 FZD9 GABBR2 GABRA2 GABRA5 GABRB2 GAD1 GAD2 GADD45A GAL3ST3 GALNTL6 GAREM2 GAS6 GATD1 GATM GBP1 GBP5 GCNT1 GCSH GDI1 GDPD2 GFAP GIGYF1
GINS1 GINS4 GJB2 GLUL GLYAT GNAO1 GNG12 GNG3 GPAM GPC1 GPD1L GPD2 GPM6A GPM6B GPR156 GPR176 GPR37L1 GPRC5B GPRIN1 GPSM2 GRB10 GRIA1 GRIA2 GRIA4 GRID1
GRIK3 GRIK5 GRIN2A GRTP1 GSDMD GSTO2 GSTT1 GSX2 GTF2F2 GTF2I GTF2IRD2B GTSE1 H1-0 H1-10 H2AX H2AZ2 H3-7 HAP1 HAPLN4 HAUS5 HDAC9 HDGF HEPACAM HES6 HHEX
HHIPL1 HIP1 HIRIP3 HIVEP3 HLA-A HLA-B HLA-C HLA-DMA HLA-DMB HLA-DOA HLA-DPA1 HLA-DQA1 HLA-DRA HLA-DRB1 HLA-DRB3 HLA-DRB4 HLA-F HMGA1 HMGB1 HMGB2 HMGCR HMGN3 HMSD HNRNPD HNRNPF
HNRNPR HNRNPU HNRNPUL1 HOMER2 HOMER3 HOPX HOXA2 HOXA3 HOXB2 HOXB3 HOXB4 HOXB5 HOXB6 HOXB7 HOXC4 HOXD3 HOXD4 HPCAL1 HRH2 HS3ST5 HS6ST1 HSD17B8 HSDL2 HSPA1A HYDIN
HYLS1 ID2 IDO1 IGSF9B IL17RB IL17RD IL33 ILDR2 ILF3 INKA2 INSM1 INSYN1 INSYN2B IPO9 IQGAP2 IRAK1 IRAK2 IRS2 IRX1 IRX3 ISLR2 ITGA2 ITGA7 ITGB4 ITGB5
ITGB8 ITPK1 ITPRID2 ITPRIPL1 JAM2 KAT6B KAT7 KAZN KCNA1 KCNA2 KCNAB3 KCND3 KCNF1 KCNIP1 KCNJ10 KCNJ2 KCNK10 KCNK2 KCNN3 KCNN4 KCNQ5 KDM5D KIAA0408 KIAA1549 KIAA1549L
KIAA1958 KIF11 KIF14 KIF15 KIF18B KIF1A KIF1B KIF21A KIF22 KIF24 KIF5A KIF5C KIFC1 KIFC2 KITLG KLHDC8A KNL1 KRABD1 KRT75 KYAT3 L3HYPDH LCAT LGALS3 LGALS3BP LHX2
LIFR LIMK1 LIPG LMNB1 LMO2 LONRF2 LPCAT1 LPCAT2 LPIN1 LRATD1 LRIG1 LRP1B LRP3 LRRC34 LRRC3B LRRC4 LRRC4B LRRC61 LRRC8A LRRC8B LRRC9 LRRCC1 LRRN1 LRRN3 LRRTM2
LSM14B LTF LY6G5B LZTS1 MACF1 MAGEF1 MALL MAN2C1 MAOB MAP1B MAP3K5 MAP6 MAPK15 MAPK1IP1L MAPK4 MAPK8IP1 MAPK8IP3 MARCKSL1 MARK1 MASP1 MAST4 MAT2A MAZ MCC MCM4
MCM5 MCM6 MCM7 MCM8 MCUB MDGA1 MDM4 MED12L MEGF10 MEGF11 MEGF9 MEIS2 METRN MFAP5 MFHAS1 MGAT4C MICAL3 MICALL2 MKI67 MLC1 MLLT1 MLLT6 MMEL1 MMP19 MOXD1
MRGPRF MRPS6 MSANTD4 MSH5 MSI1 MSI2 MSLN MSTN MT2A MT3 MTCL3 MTHFD1 MTMR10 MTMR11 MTMR3 MTMR4 MTSS1 MTSS2 MTTP MVP MXD3 MYBL2 MYEF2 MYO1B MYORG
NACC2 NADK2 NAPRT NASP NBPF19 NCAM1 NCAN NCAPD2 NCAPD3 NCAPG NCAPH NCAPH2 NCEH1 NDOR1 NDP NDRG4 NEK10 NEK11 NELFCD NEMP1 NES NETO2 NEUROG2 NEXMIF NF2
NFATC2IP NFIA NFIB NFIX NHERF1 NHS NIBAN1 NKAPL NLGN1 NLGN3 NLGN4Y NLRC5 NLRP2 NLRP4 NME3 NNAT NNT NOG NOS1AP NOTCH1 NOTCH4 NOVA1 NPAS3 NPEPL1 NPIPA8
NPY2R NR2E1 NRBP2 NRCAM NRG1 NRG3 NRXN2 NSD2 NSMF NTN1 NTNG2 NTRK3 NUDT16 NUDT4 NUP85 NUSAP1 OAS3 OCIAD2 OLFM1 OLIG2 OPLAH OSBP2 OSBPL6 OSCAR OTX1
P2RY6 PABIR2 PADI2 PALD1 PAQR6 PARP10 PATZ1 PAX8 PAXBP1 PBK PBX1 PCDH10 PCDHA4 PCDHGA10 PCDHGA11 PCDHGA12 PCDHGA5 PCDHGA6 PCDHGA9 PCDHGB5 PCDHGC3 PCGF5 PCIF1 PCMTD2 PCNA
PCSK1 PCYT2 PDE1C PDE6B PDGFRA PDLIM4 PDPR PEA15 PEG3 PELI2 PER3 PEX10 PEX26 PGP PHETA2 PHF21B PHIP PHKB PHLDA1 PHLPP1 PI15 PI4KB PIANP PIDD1 PIGU
PIK3R2 PINLYP PIPOX PIRT PIWIL2 PKMYT1 PKN3 PKNOX1 PLA2R1 PLAAT3 PLAAT4 PLAAT5 PLCD3 PLCE1 PLCL2 PLEKHA7 PLEKHG1 PLEKHG4 PLEKHH2 PLIN2 PLK4 PLPP3 PLPP6 PLPPR4 PLSCR4
PLXNA4 PLXNB1 PM20D2 PNMA2 PNPO POLE POLR1E POU3F4 PPFIA2 PPIA PPP1CB PPP1R12C PPP1R16A PRC1 PRDM16 PREX1 PREX2 PRKAR1B PRKAR2B PRKD1 PROB1 PROC PROM1 PROX1 PRPF38A
PRPH2 PRR14 PRRC2A PRRT2 PRSS12 PRTFDC1 PRUNE2 PRXL2B PSD4 PSIP1 PSMB8 PSMB9 PSRC1 PTCD3 PTCH1 PTCHD1 PTGR3 PTGS1 PTN PTPRE PTPRS PTPRT PTPRZ1 PTTG1 PXDN
PXK QKI QNG1 RAB26 RAB33B RAB36 RAB39B RAB3GAP2 RAD21 RAD51AP1 RAD51C RAD51D RADX RAI1 RALGAPA2 RAMP3 RANBP9 RANGAP1 RAP1GAP RAP1GAP2 RASA4 RASD1 RASGRF2 RASSF2 RASSF9
RBBP4 RBBP8 RBM15 RBM43 RCAN2 RDH5 RDX REC8 RECQL4 REEP1 REEP2 REPS1 REV3L RFC2 RFC5 RFFL RFK RFTN1 RFX3 RGMA RGPD2 RGS12 RGS17 RGS20 RGS4
RGS6 RHCG RHOJ RIMS4 RIPOR2 RND2 RNF128 RNF168 RNF180 RNF19A ROBO2 ROM1 RORB RPRD1A RPS4Y1 RRAGD RRM1 RRM2 RTKN2 RTL6 RTN1 RTN3 RTN4 RUSC1 RWDD2B
S1PR3 SACS SAFB2 SALL1 SAMD8 SAMD9L SAP30 SATB2 SCARA3 SCGN SCN1A SCN4B SCRIB SCRN1 SDK1 SEC14L2 SEC22C SECISBP2 SEL1L3 SEMA5B SEMA6A SEMA6D SEPTIN4 SEPTIN5 SERBP1
SETBP1 SETD6 SEZ6 SEZ6L SF1 SFPQ SFRP4 SFXN5 SGCB SH3BP5 SHB SHFL SHISAL1 SHMT1 SIPA1L1 SIPA1L3 SKA2 SLAIN1 SLC10A4 SLC12A2 SLC15A2 SLC18B1 SLC1A2 SLC1A3 SLC20A2
SLC25A18 SLC25A23 SLC26A7 SLC26A9 SLC27A1 SLC2A12 SLC34A2 SLC35F2 SLC40A1 SLC44A5 SLC4A3 SLC4A7 SLC4A8 SLC5A3 SLC6A11 SLCO2A1 SLCO5A1 SLFN11 SLTM SMAD1 SMARCC2 SMC3 SMC4 SMIM29 SMIM44
SMOC1 SNCAIP SNED1 SNN SNRNP70 SNX5 SOD2 SORBS1 SOX11 SOX13 SOX2 SOX21 SP4 SP9 SPATA6 SPEG SPESP1 SPIRE1 SPOCK2 SPPL2A SPRY2 SPTBN2 SRD5A1 SRGAP2 SRI
SRSF2 SSRP1 SSX2IP ST6GALNAC5 ST8SIA5 STAC STAMBP STARD7 STIM2 STK17A STK32A STK36 STK39 STMN4 STOM STOX2 SUGP2 SUMO2 SUZ12 SV2A SVIL SYNE2 SYNE3 SYNJ2 SYNM
SYT12 SYT17 TAB1 TACC3 TACR1 TADA3 TAF1C TAF9B TAFA5 TAFAZZIN TANC1 TAPBPL TBL1Y TCEAL2 TCEAL5 TCF12 TCF19 TDRD9 TENM4 TFDP1 TFDP2 THBS4 THOP1 THSD1 THSD4
TIMELESS TKTL1 TLE1 TLE2 TLE5 TMBIM1 TMBIM6 TMC7 TMEM108 TMEM131 TMEM132B TMEM132D TMEM132E TMEM170A TMEM170B TMEM221 TMEM231 TMEM35A TMPO TMPRSS5 TMT1A TMT1B TMTC2 TMTC4 TNFRSF12A
TNFSF12 TNK2 TNPO3 TONSL TOP2A TOR4A TOX TOX3 TPH1 TRDMT1 TRHDE TRIB2 TRIM14 TRIM22 TRIM37 TRIM4 TRIM46 TRIM47 TRIP6 TRMT2B TSHZ1 TSPAN11 TSPAN14 TSPAN5 TSPAN9
TSPYL5 TTBK1 TTC39B TUBA1A TUBA1B TUBB4B TUBGCP3 TUBGCP6 TVP23A UBA7 UBAP1 UBL4A UBR7 UBXN11 UCP2 UNC119B UNK USP1 USP18 USP4 USP9Y UTY UXT VARS2 VEGFB
VIM VPS37B WDR17 WDR47 WDR90 WIPF2 WNT7B WTAP WWC1 WWTR1 XPR1 YWHAE ZBTB18 ZBTB20 ZBTB47 ZC3H4 ZEB1 ZFAND6 ZFP3 ZFR ZFY ZHX3 ZMAT1 ZNF22 ZNF229
ZNF280D ZNF333 ZNF365 ZNF367 ZNF385D ZNF395 ZNF436 ZNF501 ZNF528 ZNF662 ZNF664 ZNF717 ZNF736 ZNF804A ZNF835 ZNF853 ZNF92 ZNRF1 ZSCAN30 ZWILCH

Down-regulated or lower (937):
ABCC1 ABHD13 ACBD3 ACO1 ACOT9 ACSL4 ACTR10 ACVR2B ADA ADAM19 ADCY7 ADGRF4 AEBP1 AGPAT1 AHDC1 AHR AHSA1 AK2 AKR1B10 ALDH18A1 ALG13 ALG2 ALG3 ANKRD18B ANKRD46
ANO10 ANO4 ANXA2 ANXA4 APAF1 APBB2 APLP2 APOE APOO ARCN1 ARF1 ARF4 ARFGAP3 ARG2 ARHGAP23 ARHGAP28 ARHGAP40 ARHGAP42 ARHGDIB ARHGEF10L ARHGEF16 ARHGEF19 ARID3A ARID3B ARL5B
ARMCX2 ARMCX3 ARPC1B ARPC2 ARPC3 ARRDC3 ARSL ATAD1 ATCAY ATG13 ATIC ATP5F1B ATP5MC3 ATP5MJ ATP6AP1 ATP6AP2 ATP6V0B ATP6V0E1 ATP6V1E1 ATP6V1F ATP6V1G1 ATP7A ATP7B ATP8B2 ATRNL1
AUTS2 AVPI1 AZIN2 B4GALT1 B4GALT4 BACH2 BAK1 BAZ2A BCAP31 BCL2L11 BCORL1 BET1 BET1L BFAR BIN1 BIRC7 BOK BRIP1 BTN2A1 BTRC C11orf58 C14orf119 C1orf198 C5orf24 CALHM6
CALR CALU CAP1 CARNMT1 CASK CCDC117 CCDC8 CCN2 CCPG1 CD164 CD200 CD82 CD99L2 CDC34 CDC37 CDC42EP5 CDH23 CDK16 CDK7 CDK8 CDPF1 CDV3 CEBPD CERS2 CFAP73
CHD4 CHMP1B CHPF2 CHRDL2 CHRND CHSY3 CKAP4 CLDN12 CLEC18A CLINT1 CLTA CMIP CNTN4 COBLL1 COG3 COG5 COG6 COL25A1 COL7A1 COLGALT1 COPA COPB1 COPB2 COPG1 COPS2
COX7A2 COX7A2L CPA4 CREB3L2 CREG1 CRLF1 CSGALNACT1 CSPG4 CSRNP1 CSRNP2 CST2 CTLA4 CTNND1 CTPS1 CTPS2 CTSB CUL7 CYB5R3 CYBA CYFIP2 CYGB CYP26A1 DAAM2 DAB2 DAD1
DCAF10 DCPH1 DDB1 DDOST DDX1 DDX18 DERL1 DGKH DIABLO DIP2C DLC1 DNAJB9 DNAJC1 DNAJC14 DNAJC25 DOCK9 DPH3 DSG2 DUSP11 DUSP3 DYNC2I1 DYNLL1 EAPP ECPAS EDEM1
EDF1 EEF1AKMT4 EFNB3 EFR3A EFS EGFL7 EHD3 EID1 EIF1AX EIF2AK1 EIF2S3 EIF2S3B EIF3C EIF3M EIF4A1 EIF4E2 EIF5AL1 EIF5B ELAPOR2 ELFN1 ELOF1 ENTPD4 ENTPD7 EPAS1 EPB41
EPHX2 EPOR ERC1 ERGIC3 ERO1A ERP44 ESYT2 ETS1 ETV3 EVI5 FAHD2B FAM107B FAM114A1 FAM171A1 FAM177A1 FAM222B FAM234A FAM89A FAM8A1 FARP1 FAT1 FAU FBXL19 FBXL4 FHIP2A
FKBP10 FKBP14 FLII FLNB FLRT2 FLT1 FLVCR2 FMN1 FNDC10 FNDC3B FNIP1 FOCAD FOSL2 FRMD6 FST FTL FYTTD1 FZD2 G2E3 G3BP2 GALNT1 GALNT11 GANAB GASK1B GBGT1
GDF7 GDI2 GDNF GFPT1 GGA2 GGCX GLB1 GLG1 GLMN GLRX3 GLS2 GLT8D1 GLT8D2 GNAI1 GNAL GNB4 GNL3 GOLGA3 GOLGA8B GOLGB1 GOLPH3 GOLT1B GORASP2 GOSR2 GPCPD1
GPR107 GPR19 GPR85 GPSM3 GPX4 GPX8 GREB1 GRIPAP1 GRK3 GRN GSTM1 GSTP1 GTF2B GTF2E2 GXYLT1 GYG2 GYPC GZMA H2AJ HABP4 HAS2 HBP1 HDAC2 HDLBP HERPUD1
HGSNAT HHAT HIBADH HIC2 HIF1A HINT1 HM13 HMGA2 HOMER2 HS1BP3 HSP90AB1 HSP90B1 HSPA5 HSPA8 HSPB8 HSPG2 HSPH1 HTR1E HTRA3 IBTK IER3IP1 IER5L IGBP1 IGDCC3 IGF1R
IGF2BP1 IGF2BP2 IGF2R IGFBP5 IL13RA1 IL4R ILK ILRUN INPP5F IP6K3 ISYNA1 ITCH ITGA5 ITGAV ITK ITM2C JARID2 JAZF1 JPH4 KCTD10 KCTD20 KDELR1 KDELR2 KDM5B KDM5C
KDM6A KDM6B KIAA2013 KIF20B KIF21B KIRREL1 KLF10 KLHDC8B KLHL15 KLHL24 KLHL29 KLRC2 KLRC3 KPNA1 LAMB1 LAMC2 LAPTM4A LARGE1 LATS2 LCN9 LDB2 LEFTY1 LGMN LHX8 LMAN1
LOC102724428 LONP2 LOXL2 LPAR6 LPIN3 LRCH2 LRCH3 LRP12 LRP2 LRRC15 LRRC32 LRRC59 LXN M6PR MACO1 MAF MAGED1 MAGED2 MAGEL2 MAGT1 MAN2A1 MANF MAP1LC3B MAP2K4 MAP3K3
MAP4K5 MAP7D3 MAPK6 MARCHF4 MARVELD1 MBTPS1 MCTP2 MEAK7 MED8 MEF2D MERTK METRNL MFAP3 MGST3 MINPP1 MITF MKNK2 MLEC MLXIP MMAB MMADHC MMP14 MMRN1 MOGAT1 MOGAT2
MON2 MORF4L1 MORF4L2 MPZL1 MRPL14 MRS2 MSRB2 MTHFD2 MTR MTX2 MXRA5 MXRA7 MYADM MYBL1 MYDGF MYL12B MYLIP MYO1E MYRF NANS NBDY NCALD NCAM2 NCK2 NDEL1
NDN NDUFAB1 NDUFS5 NDUFV3 NECAB2 NECTIN2 NEDD8 NFAT5 NFATC2 NFYA NID1 NIPAL3 NKAIN1 NKD1 NKD2 NKX3-2 NLK NMD3 NME2 NOL4L NOTUM NPM1 NPPB NR2F2 NR2F6
NR4A3 NR6A1 NRBF2 NREP NRIP1 NSF NUCB2 NUDT18 NUDT9 NUMB NUP98 NXF3 OAT OBSCN OFD1 OLIG3 OPTN OSBPL5 OSBPL9 OST4 OSTC OTUD5 OTULINL P3H1 P3H2
P3H3 P4HB PALMD PARP8 PARVA PATJ PBX2 PBX3 PCDHA12 PCDHA4 PCDHB10 PCDHB14 PCDHB15 PCDHB2 PCDHB9 PCDHGB6 PCMTD1 PCNX4 PCTP PCYOX1 PDCD11 PDCD6IP PDE10A PDE4B PDE4D
PDE8A PDIA3 PDIA4 PDLIM1 PDPK1 PDXDC1 PDZRN3 PEAR1 PERP PGM3 PHTF2 PICALM PITRM1 PKDCC PKIB PKNOX2 PLAGL1 PLBD2 PLCB4 PLEKHA8 PLEKHG3 PLXDC2 PLXND1 PM20D1 PNPLA4
POGLUT2 POLR1D POLR3G POMP POTEI POU2F2 PPFIA3 PPFIBP1 PPIB PPM1H PPP1R13B PPP1R13L PPP2R1B PPP3CC PQBP1 PRDM11 PRDM2 PRDX4 PRDX5 PREB PRKAR1A PRKCD PRKCSH PRKX PRMT2IP
PROSER2 PRRG1 PRSS56 PRTG PRXL2C PSMA1 PSMB4 PSMD8 PTBP3 PTGR1 PTP4A1 PUDP PVR PXDN RAB1A RAB27A RAB32 RAB34 RAB3B RAB5B RAB9A RABAC1 RAG1 RARS1 RASAL1
RB1CC1 RBMS1 RBMS3 RCAN2 RCAN3 RECK RER1 REXO2 RGL3 RGS10 RHOBTB3 RHOG RHOH RIMS2 RIN3 RIOX2 RNASE1 RNASEH2A RNF170 RNF7 ROMO1 RORA RPH3AL RPL19 RPL27
RPL30 RPL35 RPL35A RPL38 RPLP1 RPN1 RPS13 RPS26 RPS28 RPS29 RPS4X RPS6KA1 RPS9 RRAS RRBP1 RREB1 RTCA RUSC2 S100A11 S100A4 S1PR2 SAMD5 SBNO1 SCPEP1 SCUBE3
SCYL1 SDK2 SEC11A SEC13 SEC23A SEC24A SEC24C SEC24D SEC31A SEC61B SEC61G SEC62 SELENOS SEMA3C SEMA3D SEMA4C SEMA4F SEMA5A SEMA6B SEPTIN6 SERINC2 SERP1 SERPINA5 SERPINE2 SESN2
SETD7 SFTPD SGMS2 SH3KBP1 SH3RF3 SHANK3 SHC2 SHISA2 SIDT2 SIL1 SIPA1L2 SLC17A5 SLC1A5 SLC22A15 SLC25A13 SLC25A24 SLC25A37 SLC2A3 SLC30A5 SLC35A2 SLC35D2 SLC35E1 SLC35F5 SLC37A3 SLC39A13
SLC39A14 SLC39A7 SLC44A3 SLC9A1 SLFN5 SMAD3 SMAD6 SMARCA1 SMIM10L1 SMIM30 SMURF2 SNAI1 SNAP23 SND1 SNF8 SNRPD2 SNU13 SNX14 SPARC SPG21 SPHK1 SPINDOC SPINK5 SPRYD7 SPSB1
SPTBN1 SRGAP2C SRP54 SS18 SSR2 SSR3 SSR4 ST3GAL2 ST6GAL1 STAM STARD10 STAT6 STBD1 STIP1 STK26 STK38 STS STT3A STT3B STX3 STX5 STX7 STYX SUFU SUGT1
SULF1 SUPT4H1 SUPT6H SURF4 SV2C SYAP1 SYT5 TAF12 TAF7 TBC1D20 TBC1D2B TBC1D3G TBC1D9 TBCA TBL1X TBL2 TCEAL8 TCEAL9 TCF7L2 TCOF1 TDG TES TFAP2A TFG TGFB1
TGM2 THBS1 TIMM17B TLE3 TLN1 TM2D1 TM2D2 TM9SF2 TM9SF3 TM9SF4 TMC6 TMED2 TMED3 TMED7 TMED9 TMEM109 TMEM132C TMEM141 TMEM144 TMEM14C TMEM165 TMEM167A TMEM169 TMEM214 TMEM256
TMEM258 TMEM263 TMEM39A TMEM41A TMEM45A TMEM50A TMEM9 TMEM92 TMF1 TMSB10 TNFAIP6 TNFRSF19 TNFRSF21 TNIK TNIP1 TNS3 TP53TG3F TPD52L2 TPRG1L TPT1 TRABD2A TRAF3 TRAM1 TRAPPC1 TRAPPC2
TRIM38 TRIM6-TRIM34 TRIM62 TRIM8 TRPC4 TRPM4 TSG101 TSPAN4 TTC17 TTC7B TTYH2 TXNDC11 TXNDC5 UACA UBA1 UBA52 UBE2B UBE2E2 UBE2G1 UBE2Z UBFD1 UBL5 UFC1 UFM1 UGDH
UGGT2 ULBP2 UQCR11 UROS USB1 USO1 USP11 USP9X UST UTRN VAMP3 VAT1 VCL VDAC1 VDAC2 VIPAS39 VKORC1L1 VLDLR VMP1 VPS37A VPS39 VWA1 WARS1 WASF2 WBP1L
WDR25 WIPI1 WNT5B WWC3 XBP1 XYLT1 XYLT2 YBX3 YEATS2 YIF1A YIF1B YIPF2 YIPF5 YKT6 YME1L1 YPEL2 YPEL5 ZBTB34 ZBTB38 ZBTB46 ZC3H13 ZDHHC5 ZFHX3 ZFYVE16 ZNF185
ZNF215 ZNF362 ZNF367 ZNF462 ZNF469 ZNF521 ZNF536 ZNF608 ZNF697 ZNF737 ZNHIT1 ZP4

Set: GSE162892 3 V 2 ISOX HUMAN
Study: GSE162892
